Organism: Homo sapiens
Source: Enrichr library LINCS L1000 Chem Pert
Set type: genes differentially expressed after treatment with a drug or compound
Resource: https://clue.io/

Up-regulated or higher (129):
- ACAP1 (ArfGAP with coiled-coil, ankyrin repeat and PH domains 1)
- ADCY9 (adenylate cyclase 9)
- AGBL5 (AGBL carboxypeptidase 5)
- AGGF1 (angiogenic factor with G-patch and FHA domains 1)
- AKAP13 (A-kinase anchoring protein 13)
- AKAP8L (A-kinase anchoring protein 8 like)
- ALDOB (aldolase, fructose-bisphosphate B)
- ANKRD10 (ankyrin repeat domain 10)
- ARHGAP28 (Rho GTPase activating protein 28)
- ARID1A (AT-rich interaction domain 1A)
- ARSD (arylsulfatase D)
- ATP11B (ATPase phospholipid transporting 11B (putative))
- B2M (beta-2-microglobulin)
- B9D1 (B9 domain containing 1)
- BAP1 (BRCA1 associated deubiquitinase 1)
- BBLN (bublin coiled coil protein)
- BSPRY (B-box and SPRY domain containing)
- C5 (complement C5)
- C6orf47 (chromosome 6 open reading frame 47)
- CACNA1D (calcium voltage-gated channel subunit alpha1 D)
- CALM1 (calmodulin 1)
- CALM3 (calmodulin 3)
- CAPN10 (calpain 10)
- CCDC144A (coiled-coil domain containing 144A)
- CCKBR (cholecystokinin B receptor)
- CCL18 (C-C motif chemokine ligand 18)
- CCL25 (C-C motif chemokine ligand 25)
- CD4 (CD4 molecule)
- CD8B (CD8 subunit beta)
- CENPC (centromere protein C)
- CENPN (centromere protein N)
- CHCHD7 (coiled-coil-helix-coiled-coil-helix domain containing 7)
- CLEC4A (C-type lectin domain family 4 member A)
- CNOT8 (CCR4-NOT transcription complex subunit 8)
- COCH (cochlin)
- COMT (catechol-O-methyltransferase)
- COPS8 (COP9 signalosome subunit 8)
- COPZ2 (coat protein complex I subunit zeta 2)
- CPS1 (carbamoyl-phosphate synthase 1)
- CRAT (carnitine O-acetyltransferase)
- CRH (corticotropin releasing hormone)
- CRYGB (crystallin gamma B)
- CSGALNACT2 (chondroitin sulfate N-acetylgalactosaminyltransferase 2)
- CTBP2 (C-terminal binding protein 2)
- CTSB (cathepsin B)
- CWH43 (cell wall biogenesis 43 C-terminal homolog)
- CXCR4 (C-X-C motif chemokine receptor 4)
- CYP1B1 (cytochrome P450 family 1 subfamily B member 1)
- CYP2R1 (cytochrome P450 family 2 subfamily R member 1)
- DHTKD1 (dehydrogenase E1 and transketolase domain containing 1)
- DNAH3 (dynein axonemal heavy chain 3)
- DSG2 (desmoglein 2)
- DST (dystonin)
- DVL1 (dishevelled segment polarity protein 1)
- EBP (EBP cholestenol delta-isomerase)
- ERC2 (ELKS/RAB6-interacting/CAST family member 2)
- ETF1 (eukaryotic translation termination factor 1)
- FBL (fibrillarin rRNA 2'-O-methyltransferase)
- FBXL6 (F-box and leucine rich repeat protein 6)
- FBXW10B (F-box and WD repeat domain containing 10B)
- FERMT2 (FERM domain containing kindlin 2)
- FOSL2 (FOS like 2, AP-1 transcription factor subunit)
- FPGS (folylpolyglutamate synthase)
- FRMPD1 (FERM and PDZ domain containing 1)
- FZD9 (frizzled class receptor 9)
- GADD45A (growth arrest and DNA damage inducible alpha)
- GATA2 (GATA binding protein 2)
- GBE1 (1,4-alpha-glucan branching enzyme 1)
- GFPT1 (glutamine--fructose-6-phosphate transaminase 1)
- GINS2 (GINS complex subunit 2)
- GNAI2 (G protein subunit alpha i2)
- GNG5 (G protein subunit gamma 5)
- GOLGA1 (golgin A1)
- GPER1 (G protein-coupled estrogen receptor 1)
- GRM1 (glutamate metabotropic receptor 1)
- H2BC21 (H2B clustered histone 21)
- HSPH1 (heat shock protein family H (Hsp110) member 1)
- IGHM (immunoglobulin heavy constant mu)
- IL16 (interleukin 16)
- IL22RA1 (interleukin 22 receptor subunit alpha 1)
- INE1 (inactivation escape 1)
- IRS1 (insulin receptor substrate 1)
- ISOC1 (isochorismatase domain containing 1)
- KIF15 (kinesin family member 15)
- KIF18A (kinesin family member 18A)
- LMF2 (lipase maturation factor 2)
- MAP2K2 (mitogen-activated protein kinase kinase 2)
- MAP2K5 (mitogen-activated protein kinase kinase 5)
- MEIS3P1 (Meis homeobox 3 pseudogene 1)
- MELK (maternal embryonic leucine zipper kinase)
- MTMR7 (myotubularin related protein 7)
- NBR1 (NBR1 autophagy cargo receptor)
- NCR3 (natural cytotoxicity triggering receptor 3)
- NOLC1 (nucleolar and coiled-body phosphoprotein 1)
- NREP (neuronal regeneration related protein)
- PHGDH (phosphoglycerate dehydrogenase)
- PKP3 (plakophilin 3)
- PLPBP (pyridoxal phosphate binding protein)
- PLS1 (plastin 1)
- PLS3 (plastin 3)
- PLXDC1 (plexin domain containing 1)
- PLXNA1 (plexin A1)
- PLXNB1 (plexin B1)
- POLR2J (RNA polymerase II subunit J)
- PPIL2 (peptidylprolyl isomerase like 2)
- PPP2R3B (protein phosphatase 2 regulatory subunit B''beta)
- PPP2R5D (protein phosphatase 2 regulatory subunit B'delta)
- PSMA7 (proteasome 20S subunit alpha 7)
- PTPRCAP (protein tyrosine phosphatase receptor type C associated protein)
- QTRT2 (queuine tRNA-ribosyltransferase accessory subunit 2)
- RETREG2 (reticulophagy regulator family member 2)
- RFPL2 (ret finger protein like 2)
- RFX1 (regulatory factor X1)
- SIKE1 (suppressor of IKBKE 1)
- SLC22A1 (solute carrier family 22 member 1)
- SLC38A6 (solute carrier family 38 member 6)
- SLC3A2 (solute carrier family 3 member 2)
- SOD2 (superoxide dismutase 2)
- SPINK2 (serine peptidase inhibitor Kazal type 2)
- SPPL2B (signal peptide peptidase like 2B)
- SQLE (squalene epoxidase)
- SRC (SRC proto-oncogene, non-receptor tyrosine kinase)
- SSTR3 (somatostatin receptor 3)
- TEDC2 (tubulin epsilon and delta complex 2)
- TMEM97 (transmembrane protein 97)
- VWA7 (von Willebrand factor A domain containing 7)
- WWC2 (WW and C2 domain containing 2)
- XK (X-linked Kx blood group antigen, Kell and VPS13A binding protein)
- ZNF586 (zinc finger protein 586)

Down-regulated or lower (94):
ACVR1 ACYP2 ADM ADRA2A ADSS2 AK4 ALX3 AOX1 AP1M2 AP3D1 APC2 ARHGAP26 ARID5B ARL3 ART3 ASB6 ATAD3A ATG9A ATP2A3 ATP2C1 ATP6V0C ATP6V1D ATXN1 ATXN10 BAG3
BAHCC1 BCAR3 BCLAF1 BCR BEND5 BIRC3 BLZF1 BMAL1 C11orf71 CARMIL1 CCKAR CCL5 CD84 CEP43 CHD7 CLDN7 CNOT4 CRBN CREB3L1 CRYZ CTNND1 DDX3X DMAC2L EHMT1 ELOVL6
EMC7 FAIM FAM149B1 FKBP1A FMO2 FN1 FOXG1 GAPDH GINS1 GNPDA1 H3C8 HCN2 HFE HLA-DMA HLA-DQB1 HLA-DRA HTR5A HUWE1 JMJD6 JPT2 KNG1 KRT4 LINC00339 LYRM1 MAPKAPK2
NFKBIE NPR2 PCM1 PGM5 PPP2R3C PSMB1 PTPN1 PTPRF RECK RFX5 SH3BP5 SMNDC1 TIMP3 TMEM161A UBE3C USP14 ZMIZ1 ZNF821 ZNF83

Set: CPC013 HA1E 6H-geldanamycin-10.0
